Thp H37Rv H37Ra Bcg GSE162729 2
Homo sapiens, Enrichr library RNAseq Automatic GEO Signatures Human

Study: GSE162729
Set type: genes differentially expressed between conditions of a GEO RNA-seq study

Up-regulated or higher (250):
PLCB3, CD226, CSNK2A1, CRYBG2, ACAT2, ZC3H11D, SLC26A6, DCTN4, PCLO, HSD17B7, FDFT1, ZNF841, SOX13, NOMO1, ETV3, MYRF, GBF1, ODC1, FRMD4A, ERO1A, SLC26A11, ARFGAP1, PGM3, TGM3, SLC35E1,
TUBA4A, NOMO3, SRPRA, ATP13A3, DDX50, STAC2, CDKN1A, ICAM5, HSPG2, HTT, CRYAB, THBD, RBM3, HLA-V, FAP, STRA6, SEC24D, SEC23B, GPI, GNS, RASL11A, KMT2D, GOLGA2, MROH1, CXXC1,
LIX1L, PNPLA8, FADS1, SEC16A, PDE10A, COL6A3, HMG20B, IRGQ, NDE1, NBPF19, WDR45B, HPCAL1, COL23A1, EBP, KCNF1, IGFN1, HCFC1, SLC19A2, ABTB2, FCAR, EP400, DDB1, WIPI1, RPTOR, MAP1LC3B,
MSI2, LONRF1, UBXN7, ARF4, AMPD3, TMEM138, MVD, NELFCD, RP11-206L10.2, OPHN1, HSPB7, MT1E, UNG, CLCN7, FBXO15, C5orf34, PPIF, CRABP2, NFKBID, PNPLA2, TCIRG1, ACP5, IRF7, HILPDA, PAPLN,
PINLYP, INSIG1, HES4, MFSD12, MKRN2, HOOK3, MAPK8IP3, HMGCS1, SCD, SPG7, FADS2, FDPS, RC3H1, TIPARP, GPR68, NFYA, RTN4RL2, GPAT3, CREG1, SERPINB2, CD300LB, CHSY1, TTC28, PARD6B, H2BC21,
LMAN1, ANPEP, MARF1, AHNAK, IDI1, CXCL8, VAMP1, GMPPA, TRMT2A, SERPINE1, ARRDC4, SAT1, ADGRG1, EEIG1, SLC2A3, FCRL5, DPYSL3, ARSG, SLC16A6, USP9X, BNIP3L, CYP27B1, CCNT1, P4HB, CCL3,
TGM2, SEC13, ATP2A3, XIAP, RUNX2, PPP1R27, FCGR2B, NOPCHAP1, E2F7, SYP, ANGPTL4, FCRLA, CD109, MT2A, ALDOA, ABCA5, MMP9, MYO1B, SC5D, ALDH6A1, TMEM214, DYNC1H1, SPTY2D1, IZUMO4, PLAUR,
ZMIZ1, NKTR, OGA, HMGCR, AHCYL1, SLC6A8, BAALC, CYB561A3, MT1X, CYP1B1, UBR4, PTPRJ, PPFIA4, ATP1B2, SPEG, TMEM9, PRRC1, SMTN, NDRG1, GPR153, AGAP1, NEU1, MPZL1, MT1G, CDHR5,
DES, ESPL1, STX1A, ADAM32, NEDD4L, POLR2A, EHD1, JARID2, GOLGA3, NRIP3, APOA1, ALDOC, ETV3L, MSMO1, LDLR, CIB1, FCHSD1, LRP1, HMGB2, MT1F, SLC6A6, PRPF8, GFPT2, SHPK, HIPK2,
MICAL2, H2AC19, TXNIP, DENND3, COL6A1, GOLT1B, GALNT4, POLR3D, SSR3, ITGA5, INTU, DDN, NPTX1, RAB6B, H1-2, CHST15, ANKRD1, TRIM52, MYO9B, CMYA5, UFL1, KITLG, MID1IP1, PDK3, ARHGAP19

Down-regulated or lower (250):
IL1R2, SHMT2, ATP1B1, LOXL4, IGFBP4, USP18, SLC38A2, DLX3, TM6SF1, ENC1, CITED4, CDC42EP4, CD14, CARS1, RCAN1, ADM2, CD74, CASS4, MSR1, ASS1, REEP3, IQCE, PECAM1, MGAT4B, SERPINA1,
TEX9, C5AR1, MESD, CTPS1, AFAP1L1, IFITM1, DUSP2, OAS1, MTHFD1L, SLC9A7P1, SAMHD1, LPL, MYEOV, MARS1, MFHAS1, TRIM69, YARS1, IL4I1, RAB7B, SENP6, WARS1, MX2, MFSD6, SLC38A1, HLA-C,
ZFP36L2, S100A4, LRRC4B, TNFSF15, DUSP7, RIN2, POU2F2, KRCC1, DTX3L, KCNQ4, NEDD9, IFI16, CNPY3, ARRB2, FCMR, PPM1M, GIT1, LAIR1, MAF, TGFBI, CYP19A1, RPLP0P2, LGALS9, MRC2, GFI1,
ATF3, KLF16, PIM1, DDIT4L, PLEKHO1, MMP7, PCK2, SLC1A3, OAS2, HMGA2, TLR4, PARVG, GNLY, TEX264, BMI1, SDS, MILR1, BMP2, FOXP4, FLI1, CHRNA3, PARP9, RIGI, TRPS1, VASP,
IL7R, PIK3AP1, ABCC3, MGLL, AQP1, GLIPR2, SERPINE2, HRH1, CTD-3214H19.16, PSAT1, PTP4A3, PSMB8, NRG1, NT5E, IFIT1, ID2, OAS3, SGK1, CCR1, LMO4, SCAP, HNRNPM, VASH1, TRIM44, SLAMF6,
SLITRK4, TFRC, MTHFD2, PARP14, NRROS, NLRC5, PARP8, CCDC162P, APBB1IP, CBS, TASOR, NCAM1, PDP1, SPOCD1, ATF5, PTDSS1, VDR, HLA-A, CBFB, SSTR2, ADRA2B, ABRACL, P2RX7, THRA, ANXA1,
RFX7, NCAPH, TIPE3, SYK, YBX3, CHCHD3, EEF1A2, DACH1, LAP3, TMT1B, TGIF1, IL24, IGFBP3, SLC7A7, HGSNAT, TOB1, IL17RA, NAB2, LGALS3BP, LTBR, ADCK2, INKA2, IFI27, FN1, SLC16A2,
VIPR1, APOC1, SIGLEC1, CPM, RHOBTB2, PPBP, SNTB1, MGP, PHGDH, CCR7, GNAQ, GAS7, RANBP9, IFIT2, EPSTI1, IFI44, TMEM87B, DNAJC1, INHBA, IFIH1, ELN, IFITM3, FMNL1, ATF4, MX1,
APOE, NUP210, MARVELD1, KCNJ2, ADGRL1, CLSTN3, RGS16, SLC39A10, ITPR3, SERPING1, CMTM3, ASNS, IFI35, HAVCR2, DDX60, IFNGR2, KCTD12, DCAF6, GLIPR1, IFIT3, TSC22D1, AREG, ARHGAP31, SAMD9, BTG1,
MAN1C1, MEF2C, CPNE2, LMO2, INAVA, MB, PCDH20, NREP, SLC7A2, SLC39A11, CDK18, EMB, PLXDC2, CEMIP, PLSCR1, SCARB2, ACKR3, AARS1, VGLL4, STXBP5, NCF2, LY6E, EIF2AK2, CXCL16, RND3
